Screen: Tumor promoting and suppressing genes in A-431
Species: Homo sapiens
Database: BioGRID ORCS
Cells: A-431 (Cancer Cell Line)
Setup: Implantation to Mouse Model, 2 Months
Phenotype: tumorigenicity
Library: CRISPRn targeted library of gene enriched in cSCC tumor subpopulations (Khavari, 2020) (CRISPRn, knockout, Cas9)
Format: in vivo, positive and negative selection
Genes scored: 327
Analysis: STARS
Hit criterion: Score.3 (FDR) < 0.05
Study: Ji AL (2020), PMID 32579974

Hits (6):
- SMARCA4 (SWI/SNF related BAF chromatin remodeling complex subunit ATPase 4): STARS Score 7.31
- NOTCH3 (notch receptor 3): STARS Score 6.58
- TP63 (tumor protein p63): STARS Score 4.87
- FERMT1 (FERM domain containing kindlin 1): STARS Score 4.26
- CD151 (CD151 molecule (Raph blood group)): STARS Score 3.81
- PCNA (proliferating cell nuclear antigen): STARS Score 3.7
